Organism: Homo sapiens
Source: Enrichr library LINCS L1000 Chem Pert
Set type: genes differentially expressed after treatment with a drug or compound
Resource: https://clue.io/

Up-regulated or higher (93):
- EP300 (EP300 lysine acetyltransferase)
- ANKRD12 (ankyrin repeat domain 12)
- ANP32A (acidic nuclear phosphoprotein 32 family member A)
- ZNF586 (zinc finger protein 586)
- AGO2 (argonaute RISC catalytic component 2)
- CSK (C-terminal Src kinase)
- CDHR1 (cadherin related family member 1)
- ADCY2 (adenylate cyclase 2)
- ARHGEF3 (Rho guanine nucleotide exchange factor 3)
- EPB41L3 (erythrocyte membrane protein band 4.1 like 3)
- ERLIN1 (ER lipid raft associated 1)
- LMO4 (LIM domain only 4)
- FXYD5 (FXYD domain containing ion transport regulator 5)
- FOXC2 (forkhead box C2)
- HLF (HLF transcription factor, PAR bZIP family member)
- INVS (inversin)
- COL4A3 (collagen type IV alpha 3 chain)
- CREB1 (cAMP responsive element binding protein 1)
- INF2 (inverted formin 2)
- CA12 (carbonic anhydrase 12)
- SNHG20 (small nucleolar RNA host gene 20)
- CD44 (CD44 molecule (IN blood group))
- ING1 (inhibitor of growth family member 1)
- PKP3 (plakophilin 3)
- THRA (thyroid hormone receptor alpha)
- DNAJC9 (DnaJ heat shock protein family (Hsp40) member C9)
- DEFB1 (defensin beta 1)
- PDLIM4 (PDZ and LIM domain 4)
- AKAP13 (A-kinase anchoring protein 13)
- L1CAM (L1 cell adhesion molecule)
- IGHM (immunoglobulin heavy constant mu)
- ERGIC3 (ERGIC and golgi 3)
- ANK1 (ankyrin 1)
- FPGS (folylpolyglutamate synthase)
- CLN3 (CLN3 lysosomal/endosomal transmembrane protein, battenin)
- ELOC (elongin C)
- HSP90B1 (heat shock protein 90 beta family member 1)
- APOBEC3B (apolipoprotein B mRNA editing enzyme catalytic subunit 3B)
- NRG1 (neuregulin 1)
- CRTC1 (CREB regulated transcription coactivator 1)
- APEH (acylaminoacyl-peptide hydrolase)
- FAM135A (family with sequence similarity 135 member A)
- KIF1B (kinesin family member 1B)
- HLTF (helicase like transcription factor)
- IFNA2 (interferon alpha 2)
- DRAM1 (DNA damage regulated autophagy modulator 1)
- LINC00588 (long independently transcribed non-coding RNA 588)
- CENPN (centromere protein N)
- RITA1 (RBPJ interacting and tubulin associated 1)
- APOE (apolipoprotein E)
- CYP1A2 (cytochrome P450 family 1 subfamily A member 2)
- CD81 (CD81 molecule)
- FERMT2 (FERM domain containing kindlin 2)
- ADCYAP1 (adenylate cyclase activating polypeptide 1)
- ME2 (malic enzyme 2)
- CDC42 (cell division cycle 42)
- AASS (aminoadipate-semialdehyde synthase)
- DICER1 (dicer 1, ribonuclease III)
- NOLC1 (nucleolar and coiled-body phosphoprotein 1)
- IL17RC (interleukin 17 receptor C)
- C2orf68 (chromosome 2 open reading frame 68)
- TRAM2 (translocation associated membrane protein 2)
- HDC (histidine decarboxylase)
- HMBS (hydroxymethylbilane synthase)
- PLIN3 (perilipin 3)
- BCAT1 (branched chain amino acid transaminase 1)
- LTBP4 (latent transforming growth factor beta binding protein 4)
- ARHGEF6 (Rac/Cdc42 guanine nucleotide exchange factor 6)
- CEP104 (centrosomal protein 104)
- ANK2 (ankyrin 2)
- HSPH1 (heat shock protein family H (Hsp110) member 1)
- CERS4 (ceramide synthase 4)
- RB1 (RB transcriptional corepressor 1)
- FTSJ1 (FtsJ RNA 2'-O-methyltransferase 1)
- CEP76 (centrosomal protein 76)
- ANXA11 (annexin A11)
- CLCNKB (chloride voltage-gated channel Kb)
- IFI44 (interferon induced protein 44)
- CYP2C9 (cytochrome P450 family 2 subfamily C member 9)
- DNAH3 (dynein axonemal heavy chain 3)
- HRH3 (histamine receptor H3)
- ITGB3 (integrin subunit beta 3)
- SCRN1 (secernin 1)
- MELK (maternal embryonic leucine zipper kinase)
- PHGDH (phosphoglycerate dehydrogenase)
- HOXA10 (homeobox A10)
- PTK2B (protein tyrosine kinase 2 beta)
- MEAK7 (MTOR associated protein MEAK7)
- AAGAB (alpha and gamma adaptin binding protein)
- BSPRY (B-box and SPRY domain containing)
- LINC03124 (long independently transcribed non-coding RNA 3124)
- CDKL1 (cyclin dependent kinase like 1)
- CD55 (CD55 molecule (Cromer blood group))

Down-regulated or lower (61):
ACSBG1, AFF3, ALDOA, APOA1, ARHGEF2, ARPC2, ASAP3, BBX, BEX4, BGN, CCNH, CD3E, CDC42BPA, CDKN1C, CHRNA3, CHST3, CLEC1B, CMPK1, COPE, COPS8, CPNE3, CUL4B, DCAF6, DEK, DNAH9,
DSN1, DTX2, ERLIN1, FAM120A, FAM131B, GALR3, GZMK, H3C11, HNRNPH2, HOOK2, IGFBP1, IGFBP2, IL27RA, IPO13, ITCH, ITFG1, LTBR, MBNL1, MLLT11, NOP14-AS1, NPEPL1, PAFAH1B3, PDE4DIP, PDIA6, PLXND1,
PPIG, PPP1R14B, PRL, REEP4, RFX5, RPA1, RREB1, SOX11, VCAN, WEE1, ZNF821

Gene set: CPC007 HCC515 6H-ncgc00188530-01-10.0
